Organism: Homo sapiens
Source: Harmonizome dataset LINCS L1000 CMAP Signatures of Differentially Expressed Genes for Small Molecules
Set type: small molecule perturbation
Association: gene-small molecule associations by differential expression of gene following small molecule perturbation
Measurement: gene expression by L1000 assay

Increased expression (78):
1060P11.3, ABCA5, ABHD4, ACP3, ALDH1A3, AMIGO2, APOBEC3B, APOD, BTG1, CAPG, CEBPD, CHI3L1, CITED2, CMAHP, CNPY3, COL10A1, CYP1B1, CYTIP, DCN, DDIT3, DPP4, DSP, ENC1, EPHA3, FABP4,
FGFR1, FNBP1, FZD7, GAS1, GBP2, GSN, IDS, IER3, IGF1, ITGAV, KLF4, KLHL21, LGALS8, LUM, LYPD1, MAGED1, MAP1B, MARCKS, MDK, MSMB, NEFH, NOTCH2NLA, NPIPB3, NR4A2, NUPR1,
PEG10, PLPP3, PPP3CA, PSAP, PTGIS, PTN, RFX5, RGS2, RORA, RPS11, SAT1, SCUBE2, SESN1, SFRP4, SNHG32, SOX4, SPP1, ST6GALNAC2, STX1A, SYNGR3, SYNM, TPSAB1, TPSB2, TRIM13, TXNIP,
VAV3, VTCN1, ZNF586

Decreased expression (70):
PPP1R3C, TMEM97, FABP5, VDAC1, ITGB1BP1, AREG, MAGEA3, LEF1, PSCA, AMD1, CTSZ, HSPA1A, NFKBIA, VAT1, SIRT3, C1QA, SCNN1A, CXCL14, SMAGP, TSPAN8, RASIP1, GNAI1, CLTB, ATP1B1, CDC25A,
LAMA3, LRRC59, ARHGDIB, PRKCH, TNFRSF21, PHLDA1, GSTT1, SHC1, SLPI, MREG, SCG5, ZFP36L2, TACSTD2, FCER1A, LYZ, SLC30A1, NCAM1, ALDH1A1, IL1R2, SLC39A8, SACM1L, IL32, NPTX2, TTC39A, ARPC4,
DDIT4, PICALM, MAT2A, CCND1, PI3, F3, SERPINB5, GUCY1A1, CYCS, TMSB15A, SRI, EGFR, EIF5A, RRS1, HMGCS1, CLDN7, SLC6A14, HSPA2, CXCL5, SRSF1

Gene set: BRD-K02708799_GSK-1059615_HS578T_3_h_3.33_um
